# CPC015 MCF7 6H-fipronil-10.0

Organism: Homo sapiens
Source: Enrichr library LINCS L1000 Chem Pert
Set type: genes differentially expressed after treatment with a drug or compound
Resource: https://clue.io/

Up-regulated or higher (16):
KIAA0485, ADGRL4, AGPAT1, DR1, LSM14A, MVB12B, CTBP2, ADCK2, H2BC8, LMX1B, MLEC, AKAP13, FEZ2, MARS1, CNMD, WASHC3

Down-regulated or lower (11):
ALDH6A1 ANPEP ARHGAP26 CYP1A2 DNAH9 EIF3M GALE HSD17B12 MOG NOP14-AS1 P2RY13
